Organism: Homo sapiens
Source: Enrichr library LINCS L1000 Chem Pert
Set type: genes differentially expressed after treatment with a drug or compound
Resource: https://clue.io/

Up-regulated or higher (26):
CYP2E1, ID4, KIAA0319L, IGHMBP2, TSKU, MIA2, PLEKHH3, CEP68, LILRA6, ATP2C1, COL10A1, FOXM1, HUS1, SERPINA6, NQO2, ECPAS, PIK3R3, NRIP3, CLU, IL16, ID3, POU3F2, AASS, ZNF821, ENSA,
KERA

Down-regulated or lower (53):
- YJU2 (YJU2 splicing factor homolog)
- FBXL15 (F-box and leucine rich repeat protein 15)
- EPB41L1 (erythrocyte membrane protein band 4.1 like 1)
- COL6A1 (collagen type VI alpha 1 chain)
- HESX1 (HESX homeobox 1)
- AP1M2 (adaptor related protein complex 1 subunit mu 2)
- CEP83 (centrosomal protein 83)
- CIRBP (cold inducible RNA binding protein)
- DDX19A (DEAD-box helicase 19A)
- DPY19L2P2 (DPY19L2 pseudogene 2)
- ERAP1 (endoplasmic reticulum aminopeptidase 1)
- CCR1 (C-C motif chemokine receptor 1)
- POLE2 (DNA polymerase epsilon 2, accessory subunit)
- CRLF2 (cytokine receptor like factor 2)
- ATXN7L1 (ataxin 7 like 1)
- BTF3 (basic transcription factor 3)
- CD207 (CD207 molecule)
- TICAM1 (TIR domain containing adaptor molecule 1)
- PIN1 (peptidylprolyl cis/trans isomerase, NIMA-interacting 1)
- DHDDS (dehydrodolichyl diphosphate synthase subunit)
- AGO1 (argonaute RISC component 1)
- CPSF1 (cleavage and polyadenylation specific factor 1)
- RSRP1 (arginine and serine rich protein 1)
- CLDN3 (claudin 3)
- WASHC4 (WASH complex subunit 4)
- CREBZF (CREB/ATF bZIP transcription factor)
- FXR1 (FMR1 autosomal homolog 1)
- CCDC25 (coiled-coil domain containing 25)
- CROCC (ciliary rootlet coiled-coil, rootletin)
- SGF29 (SAGA complex associated factor 29)
- EGFR (epidermal growth factor receptor)
- GAPDH (glyceraldehyde-3-phosphate dehydrogenase)
- CASP2 (caspase 2)
- DRD1 (dopamine receptor D1)
- CCHCR1 (coiled-coil alpha-helical rod protein 1)
- ETF1 (eukaryotic translation termination factor 1)
- DOCK6 (dedicator of cytokinesis 6)
- SKIC2 (SKI2 subunit of superkiller complex)
- ARMH3 (armadillo like helical domain containing 3)
- TMCO1 (transmembrane and coiled-coil domains 1)
- CEP135 (centrosomal protein 135)
- CORT (cortistatin)
- CORO2B (coronin 2B)
- CREBBP (CREB binding lysine acetyltransferase)
- CAPRIN2 (caprin family member 2)
- CXCR3 (C-X-C motif chemokine receptor 3)
- HADHB (hydroxyacyl-CoA dehydrogenase trifunctional multienzyme complex subunit beta)
- C6orf62 (chromosome 6 open reading frame 62)
- ACTB (actin beta)
- BTK (Bruton tyrosine kinase)
- BLOC1S1 (biogenesis of lysosomal organelles complex 1 subunit 1)
- ANKRD12 (ankyrin repeat domain 12)
- DEPDC1 (DEP domain containing 1)

Set: CPD002 MCF7 24H-dicloxacillin sodium salt hydrate-10.0
